Compound: thiostrepton
Species: Homo sapiens
Database: DSigDB
Evidence: expression signature from Connectivity Map microarrays

Down in HL60 cells (325):
EIF4ENIF1 EIF4G3 CBX5 ALDH3B1 PTH2R DGLUCY PLGLB1 KIAA0930 ADCY7 ZCCHC14 HDAC4 LOC100506123 LACTB2 CYP1B1 LOC100506718 NFATC1 UBE3B UBE2V2 WDR5B PIGG RSL1D1 GSE1 ZNF280D LMAN2L NPIPA2
PLGLA KMT5B ACOT13 TANK ATG4B NIT1 TST LPAR2 TSC1 TFCP2 SSH1 CALM3 CALM2 TRPM2 TRAF3IP3 RETREG1 HSPBAP1 AK2 RPAP2 MTDH TSEN2 TBC1D31 ASF1B NTSR1 TBC1D3H
SNORD115-26 LCMT2 IRAK3 RPAP1 C2CD3 GFI1 CR1 NFX1 SOBP PDE6D STAG3L1 LPCAT1 PCYOX1L AHI1 PKD1P1 ALG8 C3AR1 FAR2 PER2 MPPE1 SNAPC5 RPS6KA2 NPIPA5 SOHLH2 PLAGL1
DHFR NEMP1 POLI DOCK10 NAV3 DNAJA3 TMCO6 IPO9 SRD5A3 OGDH TMEM156 TRAPPC12 IPCEF1 MOCOS PTPRE MSH5 SH3YL1 E2F8 SPG11 CEL SLC38A10 RWDD2B MAN1C1 RAD54B MID1
ATP7A WWC3 ENOSF1 UTP25 OSGEPL1 CALM1 FLT3 TRIM66 ABAT MBP DNAJB6 STXBP1 KRCC1 RABL2B CEP104 HAL SYK XYLT1 ZC3H4 GPR107 SNORD116-28 LY9 UGGT2 FBXL18 SNHG14
HGF SRGAP2 ZNF839 MDH2 NFE2 RBBP6 NRP1 PEX19 VPS13B BRCA2 ICE2 TBC1D3C IMPA2 PMS1 ATM LYST DET1 MR1 ZSWIM8-AS1 DDX28 RNF103-CHMP3 LOC101060321 BCL11A TMEM185B CCDC169-SOHLH2
SIRPA NPIPA3 DCAF10 PTER MKKS ALMS1 THADA DPH3P1 FAF2 CSTF2T SNORD115-7 RUNX1 LONP2 SAPCD1 GSAP PLGLB2 MTRF1 CASP8AP2 RNF146 GOLGA3 BRCA1 PAN2 SNORD107 CAMKK2 LOC100506076
UBE2I DENND2D RABL2A FYN STK10 SLC22A4 FADS2 ORAI3 MYO1F RECK LAIR1 ASRGL1 LINC00339 R3HDM2 WDR59 PKP4 TUG1 LDAH GTF2H1 OSBPL1A SNORD115-13 TNS1 RASA4B PMCH TBC1D3
PUS7 CLTCL1 UBE3C TRHDE LOC155060 ATP10A CEP68 GATB PPP3CB RGS16 LOC100507577 RPRD1A PPP2R5C FEZ1 RAD51C CHMP3 ZMYM1 INTS7 SNRPN PKD2 CTSK GOLGA1 ABCA11P CCL2 GLS
CARD8 KCNAB2 ZNF862 CD38 TUBGCP3 LOC100506403 GART TBC1D3F ZXDC SYNE3 TERF2 NEDD9 CPT1B SRGAP2D CFLAR NPIPA1 MCM3AP-AS1 HIP1 WT1-AS LOC101060389 ZNF302 SLC1A4 FRY BCL2 ERLIN2
GATD3 LY96 BPTF FLRT2 PFKP FANCF PIGV NMRK1 RASA4 PPP1R10 INTS6 RXYLT1 NSD2 NPIPB3 SAXO6 BICRAL NT5E DESI1 CSTF3 NEK9 N4BP2L1 BCL2L13 NREP STYXL1 GINS4
ZDHHC13 ANKRD36B RB1 TCFL5 HTATIP2 LINC00342 ENOX2 TNFAIP8 CUL4A KHNYN ANKRD10 TASOR TRIM9 PUDP GGPS1 RMND5B GIT2 SLC9A8 PUS1 TNF RFX5 C11orf24 P2RX1 IRF2 ARMC8
ZNF638 ZNF638-IT1 SENP6 ALG13 OPN3 MSH5-SAPCD1 P2RX7 TRMT1L GAS7 CHKB-CPT1B TPCN1 FRAT1 PDE3B MORC2 TNFAIP6 C6orf120 DIDO1 OXLD1 DNAJC16 NEK1 ANKRD46 UQCC1 APPBP2 C11orf21 ELOVL6

Up in HL60 cells (132):
- HUS1 (HUS1 checkpoint clamp component)
- NADK (NAD kinase)
- MYO19 (myosin XIX)
- DENND1A (DENN domain containing 1A)
- DNAJB4 (DnaJ heat shock protein family (Hsp40) member B4)
- SPRING1 (SREBF pathway regulator in golgi 1)
- ZC3HAV1 (zinc finger CCCH-type containing, antiviral 1)
- DLEU2 (deleted in lymphocytic leukemia 2)
- USP4 (ubiquitin specific peptidase 4)
- GCLM (glutamate-cysteine ligase modifier subunit)
- ASAH1 (N-acylsphingosine amidohydrolase 1)
- HGF (hepatocyte growth factor)
- NUP98 (nucleoporin 98 and 96 precursor)
- WWP2 (WW domain containing E3 ubiquitin protein ligase 2)
- HSPA8 (heat shock protein family A (Hsp70) member 8)
- HMOX1 (heme oxygenase 1)
- TUFT1 (tuftelin 1)
- VWA8 (von Willebrand factor A domain containing 8)
- RBM14 (RNA binding motif protein 14)
- MIR22HG (MIR22 host gene)
- EPHX1 (epoxide hydrolase 1)
- NUP160 (nucleoporin 160)
- PSMD1 (proteasome 26S subunit, non-ATPase 1)
- SEC24D (SEC24 homolog D, COPII component)
- RABGEF1 (RAB guanine nucleotide exchange factor 1)
- BRF2 (BRF2 general transcription factor IIIB subunit)
- P2RY2 (purinergic receptor P2Y2)
- CHORDC1 (cysteine and histidine rich domain containing 1)
- FICD (FIC domain protein adenylyltransferase)
- SFT2D3 (SFT2 domain containing 3)
- CLPB (ClpB family mitochondrial disaggregase)
- SLC11A2 (solute carrier family 11 member 2)
- CCND2 (cyclin D2)
- API5 (apoptosis inhibitor 5)
- NSD3 (nuclear receptor binding SET domain protein 3)
- GABARAPL1 (GABA type A receptor associated protein like 1)
- BMP2K (BMP2 inducible kinase)
- SLC6A6 (solute carrier family 6 member 6)
- GART (phosphoribosylglycinamide formyltransferase, phosphoribosylglycinamide synthetase, phosphoribosylaminoimidazole synthetase)
- DTNA (dystrobrevin alpha)
- IDS (iduronate 2-sulfatase)
- C3orf62 (chromosome 3 open reading frame 62)
- CPT1A (carnitine palmitoyltransferase 1A)
- ACACA (acetyl-CoA carboxylase alpha)
- HSPA1B (heat shock protein family A (Hsp70) member 1B)
- PRKCA (protein kinase C alpha)
- H2BC21 (H2B clustered histone 21)
- KLF3 (KLF transcription factor 3)
- NR2C1 (nuclear receptor subfamily 2 group C member 1)
- RUNX1 (RUNX family transcription factor 1)
- C21orf91 (chromosome 21 open reading frame 91)
- YKT6 (YKT6 vesicular SNARE protein)
- MIR4271 (microRNA 4271)
- GPR107 (G protein-coupled receptor 107)
- MIR4800 (microRNA 4800)
- MIR22 (microRNA 22)
- RNF121 (ring finger protein 121)
- HSPA1A (heat shock protein family A (Hsp70) member 1A)
- UBE3B (ubiquitin protein ligase E3B)
- CCDC93 (CCC complex scaffolding subunit CCDC93)
- FOSL2 (FOS like 2, AP-1 transcription factor subunit)
- NFATC1 (nuclear factor of activated T cells 1)
- KLHL20 (kelch like family member 20)
- GTF3C2 (general transcription factor IIIC subunit 2)
- CTDSP2 (CTD small phosphatase 2)
- RXRA (retinoid X receptor alpha)
- ELK4 (ETS transcription factor ELK4)
- SCD (stearoyl-CoA desaturase)
- RNF216 (ring finger protein 216)
- HSPA13 (heat shock protein family A (Hsp70) member 13)
- VCP (valosin containing protein)
- SNORD14C (small nucleolar RNA, C/D box 14C)
- AP1G1 (adaptor related protein complex 1 subunit gamma 1)
- ACP3 (acid phosphatase 3)
- DEF8 (differentially expressed in FDCP 8 homolog)
- ARMC8 (armadillo repeat containing 8)
- MYB (MYB proto-oncogene, transcription factor)
- SETD4 (SET domain containing 4)
- PDS5A (PDS5 cohesin associated factor A)
- NRAS (NRAS proto-oncogene, GTPase)
- ZNF10 (zinc finger protein 10)
- MXD4 (MAX dimerization protein 4)
- SON (SON DNA and RNA binding protein)
- TIGAR (TP53 induced glycolysis regulatory phosphatase)
- RIT1 (Ras like without CAAX 1)
- PCIF1 (phosphorylated CTD interacting factor 1)
- PSMD11 (proteasome 26S subunit, non-ATPase 11)
- RABL6 (RAB, member RAS oncogene family like 6)
- HSPH1 (heat shock protein family H (Hsp110) member 1)
- PPP4R3B (protein phosphatase 4 regulatory subunit 3B)
- BAG3 (BAG cochaperone 3)
- SDF2L1 (stromal cell derived factor 2 like 1)
- PDK3 (pyruvate dehydrogenase kinase 3)
- ALG13 (ALG13 UDP-N-acetylglucosaminyltransferase subunit)
- ZGPAT (zinc finger CCCH-type and G-patch domain containing)
- PPP2R5C (protein phosphatase 2 regulatory subunit B'gamma)
- SETDB1 (SET domain bifurcated histone lysine methyltransferase 1)
- LOC100506403 (uncharacterized LOC100506403)
- PHTF2 (putative homeodomain transcription factor 2)
- SNORD14D (small nucleolar RNA, C/D box 14D)
- SENP6 (SUMO specific peptidase 6)
- DNAJA1 (DnaJ heat shock protein family (Hsp40) member A1)
- SLC35F5 (solute carrier family 35 member F5)
- DIDO1 (death inducer-obliterator 1)
- GABARAPL3 (GABA type A receptor associated protein like 3 (pseudogene))
- PDXK (pyridoxal kinase)
- ZMYM5 (zinc finger MYM-type containing 5)
- HSPA4L (heat shock protein family A (Hsp70) member 4 like)
- TUBB2A (tubulin beta 2A class IIa)
- KLHL21 (kelch like family member 21)
- BCL2L11 (BCL2 like 11)
- TSPYL2 (TSPY like 2)
- RC3H2 (ring finger and CCCH-type domains 2)
- DNAJB1 (DnaJ heat shock protein family (Hsp40) member B1)
- RNF24 (ring finger protein 24)
- SOCS7 (suppressor of cytokine signaling 7)
- GCFC2 (GC-rich sequence DNA-binding factor 2)
- NRP1 (neuropilin 1)
- GALC (galactosylceramidase)
- KCTD7 (potassium channel tetramerization domain containing 7)
- DNAJB9 (DnaJ heat shock protein family (Hsp40) member B9)
- KLHL7 (kelch like family member 7)
- PHTF1 (putative homeodomain transcription factor 1)
- WDR33 (WD repeat domain 33)
- HEXIM1 (HEXIM P-TEFb complex subunit 1)
- IRAK3 (interleukin 1 receptor associated kinase 3)
- BAG2 (BAG cochaperone 2)
- IL1RAP (interleukin 1 receptor accessory protein)
- GRB10 (growth factor receptor bound protein 10)
- SPTLC2 (serine palmitoyltransferase long chain base subunit 2)
- DLEU2L (deleted in lymphocytic leukemia 2 like)
- FRY (FRY microtubule binding protein)

Down in MCF7 cells (22):
IRS1 SOX4 PLK2 CYP1B1 SULF1 GATA3 BRINP3 NR2F2 SETD6 SLC6A14 CEP68 DKK1 NRP1 AREG SRSF10 SYTL2 EPHA4 PIK3R1 VAV3 ARID5B CCNE2 OPN3

Up in MCF7 cells (64):
- OSGIN1 (oxidative stress induced growth inhibitor 1)
- SLC1A4 (solute carrier family 1 member 4)
- NAP1L2 (nucleosome assembly protein 1 like 2)
- BRF2 (BRF2 general transcription factor IIIB subunit)
- HERPUD1 (homocysteine inducible ER protein with ubiquitin like domain 1)
- CSRP2 (cysteine and glycine rich protein 2)
- HSPA6 (heat shock protein family A (Hsp70) member 6)
- HSPA1A (heat shock protein family A (Hsp70) member 1A)
- MAFF (MAF bZIP transcription factor F)
- GLRX (glutaredoxin)
- INHBE (inhibin subunit beta E)
- TNFRSF10B (TNF receptor superfamily member 10b)
- HSPA13 (heat shock protein family A (Hsp70) member 13)
- PGM3 (phosphoglucomutase 3)
- IL15RA (interleukin 15 receptor subunit alpha)
- MIR22HG (MIR22 host gene)
- TRIB3 (tribbles pseudokinase 3)
- TNFSF9 (TNF superfamily member 9)
- DNAJB1 (DnaJ heat shock protein family (Hsp40) member B1)
- MIR22 (microRNA 22)
- PMAIP1 (phorbol-12-myristate-13-acetate-induced protein 1)
- DDIT3 (DNA damage inducible transcript 3)
- FICD (FIC domain protein adenylyltransferase)
- HMOX1 (heme oxygenase 1)
- STYK1 (STY kinase 1)
- RHOBTB3 (Rho related BTB domain containing 3)
- DNAJB4 (DnaJ heat shock protein family (Hsp40) member B4)
- NUPR1 (nuclear protein 1, transcriptional regulator)
- TMEM41B (transmembrane protein 41B)
- SLC7A11 (solute carrier family 7 member 11)
- GABARAPL1 (GABA type A receptor associated protein like 1)
- CREM (cAMP responsive element modulator)
- MLLT11 (MLLT11 transcription factor 7 cofactor)
- SEC24D (SEC24 homolog D, COPII component)
- MDM2 (MDM2 proto-oncogene)
- POPDC3 (popeye domain cAMP effector 3)
- ZNF165 (zinc finger protein 165)
- FOSL1 (FOS like 1, AP-1 transcription factor subunit)
- HSPA1B (heat shock protein family A (Hsp70) member 1B)
- HMGCS1 (3-hydroxy-3-methylglutaryl-CoA synthase 1)
- TES (testin LIM domain protein)
- MAFG (MAF bZIP transcription factor G)
- ABHD4 (abhydrolase domain containing 4, N-acyl phospholipase B)
- TMEM39A (transmembrane protein 39A)
- GDF15 (growth differentiation factor 15)
- CDKN1A (cyclin dependent kinase inhibitor 1A)
- SLC6A6 (solute carrier family 6 member 6)
- ATF3 (activating transcription factor 3)
- DDIT4 (DNA damage inducible transcript 4)
- GADD45A (growth arrest and DNA damage inducible alpha)
- TSC22D3 (TSC22 domain family member 3)
- DNAJB9 (DnaJ heat shock protein family (Hsp40) member B9)
- EAF2 (ELL associated factor 2)
- GABARAPL3 (GABA type A receptor associated protein like 3 (pseudogene))
- HSD17B7 (hydroxysteroid 17-beta dehydrogenase 7)
- NDRG1 (N-myc downstream regulated 1)
- PRSS16 (serine protease 16)
- PSMD11 (proteasome 26S subunit, non-ATPase 11)
- FKBP14 (FKBP prolyl isomerase 14)
- LPIN1 (lipin 1)
- VEGFA (vascular endothelial growth factor A)
- PSME4 (proteasome activator subunit 4)
- CHAC1 (ChaC glutathione specific gamma-glutamylcyclotransferase 1)
- ULBP2 (UL16 binding protein 2)

Down in PC3 cells (63):
- AP4M1 (adaptor related protein complex 4 subunit mu 1)
- ASF1B (anti-silencing function 1B histone chaperone)
- BHLHE41 (basic helix-loop-helix family member e41)
- CEP104 (centrosomal protein 104)
- CEP68 (centrosomal protein 68)
- COL13A1 (collagen type XIII alpha 1 chain)
- CSTF3 (cleavage stimulation factor subunit 3)
- CXCL1 (C-X-C motif chemokine ligand 1)
- CYP1B1 (cytochrome P450 family 1 subfamily B member 1)
- DEPDC1 (DEP domain containing 1)
- EEF2KMT (eukaryotic elongation factor 2 lysine methyltransferase)
- EXPH5 (exophilin 5)
- FAM86B1 (family with sequence similarity 86 member B1 (gene/pseudogene))
- FAM86B2 (family with sequence similarity 86 member B2)
- FAM86C1P (family with sequence similarity 86 member C1, pseudogene)
- FAM86DP (family with sequence similarity 86 member D, pseudogene)
- FAM86FP (family with sequence similarity 86 member F, pseudogene)
- FJX1 (four-jointed box kinase 1)
- GUCY1A1 (guanylate cyclase 1 soluble subunit alpha 1)
- HAS2 (hyaluronan synthase 2)
- HIPK2 (homeodomain interacting protein kinase 2)
- IL1B (interleukin 1 beta)
- KRCC1 (lysine rich coiled-coil 1)
- LINC00339 (long independently transcribed non-coding RNA 339)
- LMNB1 (lamin B1)
- LOC100507577
- LONP2 (lon peptidase 2, peroxisomal)
- MAT2A (methionine adenosyltransferase 2A)
- MDH2 (malate dehydrogenase 2)
- MYH10 (myosin heavy chain 10)
- NIT1 (nitrilase 1)
- NPAS2 (neuronal PAS domain protein 2)
- NRP1 (neuropilin 1)
- OGDH (oxoglutarate dehydrogenase)
- OXLD1 (oxidoreductase like domain containing 1)
- PAGR1 (PAXIP1 associated glutamate rich protein 1)
- PBX1 (PBX homeobox 1)
- PCYOX1L (prenylcysteine oxidase 1 like)
- PHLDA1 (pleckstrin homology like domain family A member 1)
- PRR3 (proline rich 3)
- PSRC1 (proline and serine rich coiled-coil 1)
- PTGFR (prostaglandin F receptor)
- PTX3 (pentraxin 3)
- PYCR3 (pyrroline-5-carboxylate reductase 3)
- RGS2 (regulator of G protein signaling 2)
- RIOX1 (ribosomal oxygenase 1)
- SERPINB1 (serpin family B member 1)
- SLC2A10 (solute carrier family 2 member 10)
- SLC35H1 (solute carrier family 35 member H1)
- SOX4 (SRY-box transcription factor 4)
- SOX9 (SRY-box transcription factor 9)
- SPRY1 (sprouty RTK signaling antagonist 1)
- TASOR (transcription activation suppressor)
- TCAF1 (TRPM8 channel associated factor 1)
- TECPR2 (tectonin beta-propeller repeat containing 2)
- TENM4 (teneurin transmembrane protein 4)
- TERF2 (telomeric repeat binding factor 2)
- TGOLN2 (trans-golgi network protein 2)
- THBS1 (thrombospondin 1)
- TMCO6 (transmembrane and coiled-coil domains 6)
- TMEM156 (transmembrane protein 156)
- TRIM9 (tripartite motif containing 9)
- TRIOBP (TRIO and F-actin binding protein)

Up in PC3 cells (45):
CDKN1A ZNF165 RBM14 IL15 MAFG ADAMTS1 HSPA1B ATF3 DNAJB4 DUSP1 KLHL20 GABARAPL1 MIR22HG CHAC1 HSPB8 GCLM DNAJB9 HSPA1A SLC7A11 HSPH1 HERPUD1 HSPA6 ADM GTF3C2 PSMD11
HSPA4L BRF2 CASP7 KLHL21 HMOX1 HSPA13 ABHD4 DKFZP586I1420 NUP160 IDS INSIG1 AKR1C1 GPR107 CTH MAP3K9 DDIT4 GABARAPL3 C3orf52 DNAJB1 MIR22
